Megestrol_NCI-H460
Homo sapiens, Harmonizome dataset Tahoe Therapeutics Tahoe 100M Perturbation Atlas

Megestrol perturbation in NCI-H460 cell line (Tahoe Therapeutics)

Set type: drug perturbation
Association: gene-drug perturbation associations by differential expression of gene following drug perturbation
Measurement: gene expression by RNA-seq

Increased expression (100):
- PM20D1 (peptidase M20 domain containing 1)
- ASPH (aspartate beta-hydroxylase)
- TXNRD1 (thioredoxin reductase 1)
- HSP90AA1 (heat shock protein 90 alpha family class A member 1)
- HSPD1 (heat shock protein family D (Hsp60) member 1)
- PDLIM5 (PDZ and LIM domain 5)
- KYNU (kynureninase)
- COL8A1 (collagen type VIII alpha 1 chain)
- GDA (guanine deaminase)
- CDH11 (cadherin 11)
- HSP90AB1 (heat shock protein 90 alpha family class B member 1)
- CENPF (centromere protein F)
- SLC7A11 (solute carrier family 7 member 11)
- GRAMD1B (GRAM domain containing 1B)
- SPOCK1 (SPARC (osteonectin), cwcv and kazal like domains proteoglycan 1)
- NEK7 (NIMA related kinase 7)
- TGFBR1 (transforming growth factor beta receptor 1)
- SPTBN1 (spectrin beta, non-erythrocytic 1)
- ATP2B1 (ATPase plasma membrane Ca2+ transporting 1)
- CD109 (CD109 molecule)
- MYOF (myoferlin)
- SAMD4A (sterile alpha motif domain containing 4A)
- COL5A2 (collagen type V alpha 2 chain)
- DOCK4 (dedicator of cytokinesis 4)
- SH3KBP1 (SH3 domain containing kinase binding protein 1)
- DCBLD2 (discoidin, CUB and LCCL domain containing 2)
- TOP2A (DNA topoisomerase II alpha)
- RASSF8 (Ras association domain family member 8)
- CXCL8 (C-X-C motif chemokine ligand 8)
- DST (dystonin)
- EEF2 (eukaryotic translation elongation factor 2)
- ANTXR1 (ANTXR cell adhesion molecule 1)
- CTSC (cathepsin C)
- ADARB2 (adenosine deaminase RNA specific B2 (inactive))
- ZEB2 (zinc finger E-box binding homeobox 2)
- PABPC1 (poly(A) binding protein cytoplasmic 1)
- TRIO (trio Rho guanine nucleotide exchange factor)
- BZW1 (basic leucine zipper and W2 domains 1)
- PRRC2C (proline rich coiled-coil 2C)
- EPB41L3 (erythrocyte membrane protein band 4.1 like 3)
- SRGAP1 (SLIT-ROBO Rho GTPase activating protein 1)
- PTEN (phosphatase and tensin homolog)
- HNRNPA1 (heterogeneous nuclear ribonucleoprotein A1)
- NPM1 (nucleophosmin 1)
- LDHA (lactate dehydrogenase A)
- NRCAM (neuronal cell adhesion molecule)
- TNPO1 (transportin 1)
- ASPM (assembly factor for spindle microtubules)
- MKI67 (marker of proliferation Ki-67)
- HNRNPA2B1 (heterogeneous nuclear ribonucleoprotein A2/B1)
- EIF3A (eukaryotic translation initiation factor 3 subunit A)
- IGFBP3 (insulin like growth factor binding protein 3)
- ABL2 (ABL proto-oncogene 2, non-receptor tyrosine kinase)
- PGK1 (phosphoglycerate kinase 1)
- EZR (ezrin)
- RAB3B (RAB3B, member RAS oncogene family)
- SNCA (synuclein alpha)
- NTN4 (netrin 4)
- FMNL2 (formin like 2)
- SLC39A8 (solute carrier family 39 member 8)
- NR3C1 (nuclear receptor subfamily 3 group C member 1)
- LAMC1 (laminin subunit gamma 1)
- PRKDC (protein kinase, DNA-activated, catalytic subunit)
- CDK6 (cyclin dependent kinase 6)
- PDE10A (phosphodiesterase 10A)
- CALM1 (calmodulin 1)
- FTL (ferritin light chain)
- DYNC1H1 (dynein cytoplasmic 1 heavy chain 1)
- TFPI2 (tissue factor pathway inhibitor 2)
- SET (SET nuclear proto-oncogene)
- XRCC5 (X-ray repair cross complementing 5)
- SERPINB2 (serpin family B member 2)
- P3H2 (prolyl 3-hydroxylase 2)
- POTEF (POTE ankyrin domain family member F)
- PLEKHA5 (pleckstrin homology domain containing A5)
- TMX4 (thioredoxin related transmembrane protein 4)
- KTN1 (kinectin 1)
- RNF19A (ring finger protein 19A, RBR E3 ubiquitin protein ligase)
- DNAJC5 (DnaJ heat shock protein family (Hsp40) member C5)
- CTNNAL1 (catenin alpha like 1)
- FNDC3B (fibronectin type III domain containing 3B)
- TPR (translocated promoter region, nuclear basket protein)
- CREB5 (cAMP responsive element binding protein 5)
- IFIT2 (interferon induced protein with tetratricopeptide repeats 2)
- ITGB1 (integrin subunit beta 1)
- ITPRID2 (ITPR interacting domain containing 2)
- MAP1B (microtubule associated protein 1B)
- PRDX1 (peroxiredoxin 1)
- NQO1 (NAD(P)H quinone dehydrogenase 1)
- WDR43 (WD repeat domain 43)
- ABCC2 (ATP binding cassette subfamily C member 2)
- GAPDH (glyceraldehyde-3-phosphate dehydrogenase)
- PTPN14 (protein tyrosine phosphatase non-receptor type 14)
- SERBP1 (SERPINE1 mRNA binding protein 1)
- PALLD (palladin, cytoskeletal associated protein)
- CEP350 (centrosomal protein 350)
- SLC2A13 (solute carrier family 2 member 13)
- PDE7B (phosphodiesterase 7B)
- ATXN1 (ataxin 1)
- TUSC3 (tumor suppressor candidate 3)

Decreased expression (100):
- PDE4D (phosphodiesterase 4D)
- CD55 (CD55 molecule (Cromer blood group))
- EFNA5 (ephrin A5)
- TMSB10 (thymosin beta 10)
- AGAP1 (ArfGAP with GTPase domain, ankyrin repeat and PH domain 1)
- TPT1 (tumor protein, translationally-controlled 1)
- PCBP3 (poly(rC) binding protein 3)
- ADAMTS6 (ADAM metallopeptidase with thrombospondin type 1 motif 6)
- PDE3A (phosphodiesterase 3A)
- ADGRD1 (adhesion G protein-coupled receptor D1)
- RPS24 (ribosomal protein S24)
- RBMS3 (RNA binding motif single stranded interacting protein 3)
- HSPA5 (heat shock protein family A (Hsp70) member 5)
- WSB1 (WD repeat and SOCS box containing 1)
- NCKAP5 (NCK associated protein 5)
- RPS21 (ribosomal protein S21)
- RPS6 (ribosomal protein S6)
- RPL26 (ribosomal protein L26)
- AUTS2 (activator of transcription and developmental regulator AUTS2)
- PITPNC1 (phosphatidylinositol transfer protein cytoplasmic 1)
- RPL35A (ribosomal protein L35a)
- DENND1A (DENN domain containing 1A)
- PRELID2 (PRELI domain containing 2)
- DHRSX (dehydrogenase/reductase X-linked)
- HSP90B1 (heat shock protein 90 beta family member 1)
- MCL1 (MCL1 apoptosis regulator, BCL2 family member)
- ZC3HAV1 (zinc finger CCCH-type containing, antiviral 1)
- RPL34 (ribosomal protein L34)
- PTMA (prothymosin alpha)
- HDAC4 (histone deacetylase 4)
- RPL36 (ribosomal protein L36)
- PTPRM (protein tyrosine phosphatase receptor type M)
- RPS19 (ribosomal protein S19)
- RPLP1 (ribosomal protein lateral stalk subunit P1)
- SDK1 (sidekick cell adhesion molecule 1)
- RPH3AL (rabphilin 3A like (without C2 domains))
- SOX4 (SRY-box transcription factor 4)
- FN1 (fibronectin 1)
- RPL36A (ribosomal protein L36a)
- BASP1 (brain abundant membrane attached signal protein 1)
- TM4SF1 (transmembrane 4 L six family member 1)
- CTNND2 (catenin delta 2)
- PYGL (glycogen phosphorylase L)
- SLC7A2 (solute carrier family 7 member 2)
- AEBP2 (AE binding protein 2)
- RPL31 (ribosomal protein L31)
- PTPN12 (protein tyrosine phosphatase non-receptor type 12)
- SLC25A37 (solute carrier family 25 member 37)
- RPL23 (ribosomal protein L23)
- RPS23 (ribosomal protein S23)
- NDRG1 (N-myc downstream regulated 1)
- HLA-B (major histocompatibility complex, class I, B)
- GBE1 (1,4-alpha-glucan branching enzyme 1)
- CDH13 (cadherin 13)
- GLRX (glutaredoxin)
- RPS12 (ribosomal protein S12)
- SOX6 (SRY-box transcription factor 6)
- RPL12 (ribosomal protein L12)
- MT2A (metallothionein 2A)
- KIAA0825 (KIAA0825)
- SHANK2 (SH3 and multiple ankyrin repeat domains 2)
- AKAP12 (A-kinase anchoring protein 12)
- RPLP2 (ribosomal protein lateral stalk subunit P2)
- RPL37A (ribosomal protein L37a)
- MAML3 (mastermind like transcriptional coactivator 3)
- SLCO1C1 (solute carrier organic anion transporter family member 1C1)
- IMMP2L (inner mitochondrial membrane peptidase subunit 2)
- CTBP2 (C-terminal binding protein 2)
- RPS27A (ribosomal protein S27a)
- SOD2 (superoxide dismutase 2)
- SCD (stearoyl-CoA desaturase)
- FBXO11 (F-box protein 11)
- CAMTA1 (calmodulin binding transcription activator 1)
- KDM4B (lysine demethylase 4B)
- CUX1 (cut like homeobox 1)
- WARS1 (tryptophanyl-tRNA synthetase 1)
- NHS (NHS actin remodeling regulator)
- IGF1R (insulin like growth factor 1 receptor)
- NALF1 (NALCN channel auxiliary factor 1)
- ARHGEF10 (Rho guanine nucleotide exchange factor 10)
- FOXK1 (forkhead box K1)
- AHNAK (AHNAK nucleoprotein)
- GNAS (GNAS complex locus)
- RPL37 (ribosomal protein L37)
- NCOR2 (nuclear receptor corepressor 2)
- TNFAIP3 (TNF alpha induced protein 3)
- ADGRB3 (adhesion G protein-coupled receptor B3)
- RPS11 (ribosomal protein S11)
- PTPRN2 (protein tyrosine phosphatase receptor type N2)
- RPS27 (ribosomal protein S27)
- RPL19 (ribosomal protein L19)
- MFSD12 (major facilitator superfamily domain containing 12)
- RPS29 (ribosomal protein S29)
- CRLF2 (cytokine receptor like factor 2)
- RPL28 (ribosomal protein L28)
- LRRFIP1 (LRR binding FLII interacting protein 1)
- ERRFI1 (ERBB receptor feedback inhibitor 1)
- PCDH9 (protocadherin 9)
- TANC2 (tetratricopeptide repeat, ankyrin repeat and coiled-coil containing 2)
- SSBP2 (single stranded DNA binding protein 2)
